Organism: Homo sapiens
Source: Harmonizome dataset LINCS L1000 CMAP CRISPR Knockout Consensus Signatures
Set type: gene perturbation
Association: gene-gene associations by differential expression of gene A following perturbation of gene B
Measurement: gene expression by L1000 assay

Increased expression (250):
METRN, CXCL12, RPS4Y1, IDH2, SPARC, ACAT2, FABP7, NR2F1, PDLIM3, GAS1, ANXA6, PRKD3, PCSK1N, SRPX, RPA3, FAR2, DLK1, TMEM38B, DLGAP5, DCXR, PLN, POLE2, SDC2, CEP15, PDE4B,
KIF20A, ASCL1, HS2ST1, GPSM2, THBS2, CD200, BIRC5, SLC5A6, MEN1, CDKN1B, MLF1, FHL1, HADHA, TMEM47, ITGAE, CDCA4, EIF1AY, MSMO1, COL3A1, S100A7, TYRP1, POSTN, PADI2, ANGPT1, PDGFRA,
HEY1, RAPSN, KRT19, HMGB2, SORBS1, COLEC12, AKR7A2, IDI1, KDM5D, OLFM1, FADS1, TRIP13, NR1D2, RARRES1, FABP1, TMT1A, HMGCS1, VDAC3, CDC20, PSRC1, SYNM, NDRG2, ACOX2, PLAT, XPO7,
LBR, ANP32E, CHEK2, SEC23A, ACTA2, PEG3, PTGIS, LAPTM5, FASN, LIG1, DHFR, DEK, ID4, PLSCR4, TFPI, SUB1, NUP85, DPYSL3, GGH, CCNF, TFF1, PTN, RBM3, FCGBP, NCAPD3,
SIVA1, AGT, PCP4, KIFC1, LMNB1, PTPRD, SRGN, NFASC, ATP1A2, ITM2A, COL1A2, PTPRN2, GMDS, THYN1, F12, MCM6, TFDP1, MEIS2, SNRPG, B3GNT1, ACTG2, BEX1, LCP1, SKP2, GPM6A,
PCLAF, NDN, PPP1CB, NUDT21, ARHGEF9, ENO1, TDP1, KIF15, ABHD10, CCNA2, TIMP3, XYLT1, SDHD, NUCKS1, ZW10, TGFBR3, FXYD6, TMSB15A, CSE1L, H2AZ1, PTTG1, INSIG1, HMGB3, DLD, ASH2L,
BARD1, PKIA, CDKN3, ADK, IFRD2, NHS, NTRK2, PLPBP, SATB2, GINS2, XRCC6, UFL1, SERPINF1, PRC1, COMMD8, PRIM1, SUMO3, DDX11, SQLE, FERMT2, DPEP1, ICMT, ALDOC, ABAT, UBR7,
PRR5L, HMMR, HPF1, CRELD2, NQO2, UQCRC1, HIP1, PMP2, PPP2R5C, RLIG1, DHCR7, RBBP4, HAS2, MAD2L1, AP3M2, PRR7, LOXL1, HOXA5, TEX30, FBLN5, PRKDC, GRB7, DMD, CRIP2, CSPG5,
ACAT1, SCRG1, FKBP10, GLB1L2, ADCY3, SEPTIN7, GINS1, SCD, TMEM50B, NFIB, RUVBL1, ALDH1A2, LSM2, CDK1, MXRA8, MDFIC, CRABP1, TMX1, GNAL, SUCLG2, HSDL2, CDC7, VRK1, ACADM, BCL2,
ACAA2, RMI1, GUCY1B1, FANCI, RRM1, KCNE4, TGFBR2, MCM5, PAK1IP1, RELN, KRT20, LARS1, RCN2, SLC2A4RG, TMEM158, CCNE2, RANBP1, GPHN, CPNE3, PSIP1, ATF1, SYNE2, RPIA, CDC45, DDX1

Decreased expression (249):
HSPA1A, TNFSF10, XIC, CHAC1, CDKN1A, IL32, CD55, CXCL10, EGR1, ASNS, MVP, RELB, KLK11, H2BC5, PLAAT3, CXCL13, SULT1C2, ATF3, TGFBI, HSPB1, HMOX1, GSTP1, RND3, LAMB3, ALOX5,
PPP1R15A, IFI27, INPP4B, POLDIP2, CITED2, CA2, PSAP, DNAJB2, HSPA6, KRT17, ALDH1A1, H2AC6, PRAME, AMIGO2, ANXA3, BST2, DNAJA3, WARS1, NUPR1, BIK, GPRC5A, ITGA3, KRT14, STAT6, MX1,
BTG2, SOCS1, STC2, LEF1, S100A11, IFI44L, MMP7, BIRC3, IRF7, JUNB, MET, TACSTD2, IGF2R, SLC2A6, SLC2A1, MID1IP1, UCP2, SLPI, SERPINA1, CXCL8, CXCL11, MYOF, LRP4, TNFRSF10B, PPFIA1,
CCN3, BASP1, PAEP, S100A12, KRT7, AMDHD2, AIM2, RRS1, PGGHG, MYC, BTG1, CRISP3, CDA, MAP1LC3B, RRAD, MAGEA4, UPP1, SOD2, RABEP2, SERPINB2, LGALS3BP, SAT1, TIPARP, CNPY2, PDZK1IP1,
SLC31A2, TNFAIP2, OSBPL10, IGF1R, PLK2, CD40, MT1G, MGLL, CDIPT, DDX3X, NIBAN1, H2BC12, IL1RN, ABHD4, PERP, WFDC2, GADD45A, DUSP5, CCL20, TNIP1, KMT5B, SLC3A2, TRIM22, TGM2, AKAP9,
PMEPA1, CYB5R1, CXCL9, TYMP, SLC7A11, TPD52L1, SAMD9, VNN1, RIN2, PICALM, COL4A5, IER5, TM4SF1, SLC38A1, TPP1, TNS3, DDIT3, AKR1B10, CCNG2, CADM1, CAV1, KLK10, AQP3, PARP12, EZR,
CPB1, YBX3, GAB2, IRF1, IDO1, ZYX, FOSB, MYO10, RUNX3, HGD, SQSTM1, ACSL1, FNDC3B, LBH, ABCG1, SDC4, ANXA4, DOCK9, FHL2, FIS1, KLF4, HK2, PSMF1, CEBPB, TSPAN8,
JCHAIN, FTH1, VLDLR, CAV2, TCIM, PIEZO1, FKBP11, PKD1P1, GPNMB, BCL2L1, LAMC2, LARP6, SH3BP4, NPC1, P4HA2, SPR, TFPI2, KRT16, OFD1, TAX1BP3, NIT1, HSPH1, TGFB1, CAPN2, GALNT7,
RAB38, MAN2A1, LY96, PLA1A, FADS3, EPHA2, ZFAND5, IGF2BP3, CTSA, AMOTL2, GCNT3, TNFRSF12A, MLLT11, TMBIM1, GULP1, ADM, LYST, ABCC1, CEACAM6, BAZ2A, CCND3, HECA, CFB, CYP4B1, PFKP,
MAP4K4, DUSP14, CRCT1, ARHGEF3, PRSS23, ARHGEF2, IRS2, SOX4, TNFSF9, PCBD1, FAIM, DNAJA1, NCF2, SLC7A5, IFIT3, H2BC9, AP3D1, UBR4, DDX21, MIR22HG, OGT, DLX2, MBNL2, NFKBIB

Set: CAPN15
calpain 15 (NCBI Entrez Gene Database, 6650)
Link: https://ncbi.nlm.nih.gov/gene/6650
